# MZT2B

Organism: Homo sapiens
Source: CM4AI KOLF21J CRISPRi Gene Perturbation Atlas, Harmonizome

Up-regulated genes (261):
OR2A1, ASB6, RNASE6, EFTUD2, MTRF1, ENPP6, SPINK4, COL15A1, HTR3B, LY6G6C, GALNTL5, OTOS, ACAN, FZD1, RPEL1, ZNF597, EPRS1, MBOAT4, CSF1R, PRB3, NOTUM, CYP3A4, XK, LOC112694756, PSAPL1,
ROPN1, AGT, GBP3, PLGLB2, VAV1, FES, SLC22A16, UPK1B, SERPINA5, REELD1, LGALS2, C6orf120, ADAD2, URAD, NRROS, EFCAB9, PCDHGA12, SCGB1A1, TLR5, PLPP4, ABCB1, PSMB4, MOV10L1, LGR5, LCP1,
DDC, UNC13C, PLOD3, S100A3, PEMT, SERPINB4, CLEC18C, CCDC154, SRL, RUNX3, SLC26A6, H2AZ1, GOT1, PWP1, THRSP, CHADL, VPREB3, SDCBP, TTC9B, GYPE, ADRA2B, STAT5A, UBXN1, ABCD2, RIOX2,
NDRG1, SCIN, PRSS21, MAP3K7CL, PPP1R3C, BEX4, LIMS2, APOH, ZNF662, CPHXL2, DMRT1, MYO16, PNLIPRP2, GAST, FBXL15, S100A16, CYBB, MUC1, PRR4, IL12A, ATM, GAD2, MEIOSIN, CAMLG, GSTT2,
SLC6A2, HNF1B, MAEL, TMEM144, SEPTIN12, MMAA, ANXA8, PI16, ASIC4, DUS2, LOC114841035, ARL14EPL, CDK5R2, ARL1, ALDH8A1, CDCA7, CXXC4, ATP10B, POU2AF1, LYVE1, GAL3ST2, RGPD4, SLC6A1, RAB30, KAT6A,
RAET1G, COXFA4L2, PKD2L1, LOC124900192, EGR3, DEFB131B, SOFU1, PTPN7, CITED1, LRRC72, TCHH, HPR, TBPL2, PSMB2, OCEL1, ZNF451, ASMTL, PVALEF, CDH10, C2CD4B, PLGLB1, SHC4, UBE3B, PRSS51, CKS2,
DYNLL1, BTBD19, GPR83, UBE2NL, ST6GALNAC1, UQCRFS1, PHEX, ASCL1, MR1, FAM131C, DGCR6, CAMSAP1, RORC, ECD, TINCR, BIRC3, SIGLEC9, CLDN2, GPR150, TTLL8, TAF7L, NIPBL, VWA7, PAX4, PTCD2,
TTC22, CATSPER3, GBX2, SEC16A, GMNC, KANK4, CDKN2B, UPK2, CEACAM20, TNFSF15, IZUMO1, SPDYE3, TMEM68, DNAAF6, AWAT1, FAM180A, CIITA, CD80, UTS2B, ADTRP, TXNDC2, GLT1D1, PLK4, SPIN2A, TCAP,
NYAP1, MYADM, CERKL, FAAP100, XKR3, SLCO1C1, SNAP25, MRPL53, SH2D1A, LY96, PRG4, TRNT1, LRRIQ4, NPHS1, GDPD4, SUN3, HLA-DRB5, NTSR2, CFP, OR10G3, LCNL1, ASCL2, TXNDC8, MKX, GOLGA6A,
KCTD4, NSMCE3, PHOSPHO1, SPOCK2, PXMP4, GOLGA8R, LVRN, DUXB, LGALS9C, HELT, STRC, RFPL2, ZNF850, CYP39A1, SLA2, KLHL6, ANKRD30A, OR2D3, DRD2, MYO1B, DDX47, CCDC172, NUP133, SMIM10L2A, GJA9,
CCDC9B, NECTIN3, TMEM278, DNAAF19, TLCD3A, TMEM275, DEFB134, SLC35A1, PCDHB9, IL17B, AQP8
